# VU-0418942-1

Organism: Homo sapiens
Source: Enrichr library LINCS L1000 Chem Pert Consensus Sigs
Set type: genes differentially expressed after treatment with a drug or compound
Resource: https://maayanlab.cloud/sigcom-lincs/#/Download

Up-regulated or higher (248):
PRRG1, LAMA3, TFF1, CHAC1, RIOK3, CA9, SLC19A2, IGFBP6, CCNG2, S100A9, PFKFB3, TFPI2, CD52, PTN, GPR137B, DUOX2, SDCBP, GPRC5A, FUT8, GDF15, BCL2A1, RUNX1, HOPX, GSPT2, BEX4,
SPAG4, PPP1R3C, ETNK1, E2F2, SDC4, DAAM1, BHLHE40, SPTSSA, ERO1A, PMAIP1, PLS3, UBE2E1, AREG, FLRT3, GNA15, NR3C1, DUSP14, HILPDA, PDLIM4, KRT14, OPN3, MAFF, PERP, CYB5A, CXCL8,
ELF1, ALDOC, ECM1, CELF2, PTGES, SERPINB5, F2RL1, CSRP2, ATF3, PDGFA, CREB5, NRN1, PXDC1, NAMPT, STC2, CD9, F2R, PDGFRL, HMOX1, BTG2, MSMO1, ETFA, ASNS, PLOD2, TACSTD2,
PSCA, WSB1, TUBB6, GPX1, TM4SF4, GALNT3, SLC1A1, PEA15, TMEM45A, RNF128, TM4SF1, FAM13A, CRYAB, IL1R1, TMOD1, SC5D, BASP1, CDKN1A, FSTL1, LAMC1, HBB, FEZ1, FKBP14, ATP6V1D, CXCL5,
DOK5, TFRC, ID4, SKAP2, TNKS2, DNAJB9, TNFAIP8, MXI1, MME, IGFBP3, NRIP1, GATM, SDC2, TNIP1, FST, LARP6, PXDN, PFKP, ALOX5, CEACAM6, LPAR1, GNG11, LCN2, SLC38A1, ENO2,
SLC2A1, AK4, MLF1, LPL, TPM4, DDIT4, PLAT, WDTC1, INSIG2, TGIF1, ADAMTS1, FBXO34, TIMM9, IL1RN, KCNJ16, ARMCX3, CDK1, LYZ, HS3ST1, CDC42, TRIM29, P4HA2, PCNA, ELK3, GPI,
S100A8, MBP, ADO, SLC43A3, LBH, OXTR, EPHA2, BNIP3, HACD3, TBC1D9, P4HA1, BACH1, SLPI, DSP, GBE1, ACKR3, BICC1, EVI2A, TMBIM1, RLF, NDRG1, GPNMB, ALCAM, GOLT1B, STX12,
ANXA3, CHI3L1, FXYD3, GOLGA8A, PKM, BMP2, HBEGF, TIMP3, MMD, CD55, RETREG1, DNAJA3, TMEM47, LGALS3, KLK5, TNFAIP6, TOB1, GSTM3, RAB11FIP1, LYPLA1, GSDME, F3, AKAP12, CEMIP, LPXN,
TFPI, SLC2A3, FAS, EAPP, VEGFC, SPINT2, SCG5, DUSP5, SORL1, BNIP3L, PTGS2, KRT19, ADAMTS5, BHLHE41, ALDH1A3, ALDOA, STK17A, KRT7, RNMT, ARHGAP29, SRPX, SLC16A4, NEBL, NTRK2, LTF,
S100P, CTSK, GJA1, RASSF2, CD82, SERPINE2, MET, CHI3L2, ADD3, XPNPEP1, S100A7, TNFRSF10B, INHBA, LIF, PGK1, PDK1, HK2, ADM, CA2, KRT8, MT3, LOX, ANXA1

Down-regulated or lower (244):
A2M, ABCB1, ACP6, ACSM3, ADGRA3, AGTR1, AIM2, ALDH1A1, AMDHD2, AMT, ANKHD1, AQP8, ARHGAP17, ASPN, ASRGL1, AURKA, BCHE, BGN, BPIFA1, C1QA, C1QB, C4BPA, C7, CACNA2D2, CACYBP,
CADPS2, CAPN2, CARM1, CASP2, CCL4, CCL5, CCN2, CD14, CD302, CDC20, CDK12, CES1, CFP, CHGA, CHGB, CIAO3, CLASRP, CLDN10, CLEC11A, CNOT3, CNPY2, COA3, COG7, COL18A1, COL2A1,
COL3A1, CP, CPM, CS, DDX39A, DHRS11, DLK1, DLX5, DNAAF5, DNAJC7, DPH2, DUS1L, EBAG9, EHMT2, EIF2S3, EIF3E, EIF5A, EML3, ENPP2, ENY2, EPHB4, ESR1, FGF9, FGG, FGL2,
FKBP11, FKBP5, FLAD1, FLI1, FLNA, FOXM1, FRAT1, FUS, FXN, FZD2, FZD5, GATA2, GLE1, GNA11, GNLY, GPATCH8, GRB14, GRIA2, GSR, GSTA1, GZMA, GZMB, GZMH, HDAC4, HERC2,
HLA-DPA1, HNRNPA2B1, HNRNPL, HNRNPM, HSD11B2, HSP90AB1, HSPA6, HSPA8, HSPD1, HSPE1, HYAL1, ID1, IDO1, IFI6, IQCE, IRAK1, ISCU, ISOC2, JADE2, KATNB1, KCTD12, KIF14, KIF20A, LAMP1, LAP3,
LAS1L, LEFTY1, LGR5, LPCAT1, LSM5, LSM7, LYN, MAP2K6, MAZ, MDC1, MECOM, MEF2C, MEIS1, MERTK, MGP, MIS18A, MPPED2, MRPL23, MRPL4, MRPL9, MRPS16, MS4A6A, MSX1, MUC16, MUC4,
MYCN, MYH11, MYRIP, NAAA, NAGPA, NDUFAB1, NEFM, NFASC, NIPSNAP1, NOP56, NOSIP, NPIPB3, NTHL1, NUDT21, OASL, ODC1, OIP5, OLFM1, PALMD, PARM1, PBX1, PCK1, PEG3, PLA1A, PLAAT4,
PLK1, PODXL, POLG2, POLR3E, POP5, POSTN, PPP2R3C, PPRC1, PRIM2, PRMT1, PROM1, PRPF31, PRSS21, PSRC1, PTCH1, PUF60, QRSL1, QTRT1, RABEP2, RBBP5, RBM34, RNF125, RNF130, RPL10, RRS1,
RUVBL2, SAMHD1, SCGB2A1, SCLY, SCO2, SCRIB, SDF2L1, SERPINA1, SFTPC, SHLD2, SIGLEC1, SIX2, SLC26A2, SLC47A1, SNRPE, SNRPF, SP2, SRSF1, SSR3, ST6GAL1, STAR, STAT2, STIMATE, STUB1, STX18,
SULT1A1, SULT1A2, TAF9B, TARBP1, TBL1X, TIE1, TIMELESS, TLR4, TNFSF10, TPRKB, TRAPPC2L, TSC2, TTR, UBE2S, UCKL1, UNC13B, WFDC1, WT1, XCL1
